Organism: Homo sapiens
Source: Harmonizome dataset LINCS L1000 CMAP Signatures of Differentially Expressed Genes for Small Molecules
Set type: small molecule perturbation
Association: gene-small molecule associations by differential expression of gene following small molecule perturbation
Measurement: gene expression by L1000 assay

Increased expression (22):
1060P11.3, ABHD4, ARID5B, CDH11, CDKN1B, CHIC2, EPS8, ERBB3, GRAMD2B, IDS, MGP, MXI1, MYO6, PDGFRA, PSPH, QKI, RAB11FIP1, RGS1, TM4SF1, USP6NL, VAV3, WWP1

Decreased expression (34):
- CA12 (carbonic anhydrase 12)
- MTSS1 (MTSS I-BAR domain containing 1)
- CLCA2 (chloride channel accessory 2)
- CXCL13 (C-X-C motif chemokine ligand 13)
- PRKAR2B (protein kinase cAMP-dependent type II regulatory subunit beta)
- FABP4 (fatty acid binding protein 4)
- GCH1 (GTP cyclohydrolase 1)
- CSF2RB (colony stimulating factor 2 receptor subunit beta)
- PNP (purine nucleoside phosphorylase)
- GALNT7 (polypeptide N-acetylgalactosaminyltransferase 7)
- FOSL1 (FOS like 1, AP-1 transcription factor subunit)
- CXCL9 (C-X-C motif chemokine ligand 9)
- HSPA6 (heat shock protein family A (Hsp70) member 6)
- MAT2A (methionine adenosyltransferase 2A)
- IDO1 (indoleamine 2,3-dioxygenase 1)
- COXFA4L2 (cytochrome c oxidase hypoxia associated subunit FA4L2)
- MALL (mal, T cell differentiation protein like)
- SORBS2 (sorbin and SH3 domain containing 2)
- S100A12 (S100 calcium binding protein A12)
- HHEX (hematopoietically expressed homeobox)
- KYNU (kynureninase)
- FCER1A (Fc epsilon receptor Ia)
- DNAJB1 (DnaJ heat shock protein family (Hsp40) member B1)
- GATA2 (GATA binding protein 2)
- CCL19 (C-C motif chemokine ligand 19)
- KRT13 (keratin 13)
- TFF3 (trefoil factor 3)
- DUSP4 (dual specificity phosphatase 4)
- LTF (lactotransferrin)
- CXCL11 (C-X-C motif chemokine ligand 11)
- CD24 (CD24 molecule)
- CKB (creatine kinase B)
- CXCL10 (C-X-C motif chemokine ligand 10)
- GBP1 (guanylate binding protein 1)

Set: BRD-K54997624_BYL719_BT20_3_h_1.11_um
